# Vertical Sleeve Gastrectomy Gene-Regulatory GSE94842 1

Organism: Mus musculus
Source: Enrichr library RNAseq Automatic GEO Signatures Mouse
Set type: genes differentially expressed between conditions of a GEO RNA-seq study

Up-regulated or higher (250):
Ngp, Hycc1, Psd4, Robo1, Mn1, Extl1, Ppp1r9a, Smpd3, Mpeg1, Cidea, Trpv2, Cphx1, Gbp8, Stk10, Saa3, Spns2, Zfp579, Sdcbp2, Ctss, Itgal, Slc51b, Nol3, Parp10, AB124611, Cd68,
Chrm3, Cblc, Zbp1, BC021614, Smim8, Mrgprb11-ps, Cd180, RP23-41B18.5, Tceal8, Gal3st1, Ctsa, Dnah1, C1qc, Ggct, Shisa5, Arhgap19, Steap3, Mcm2, Prtn3, Ccdc66, Ripor2, Gpc1, S100a11, Nagk, Ntrk2,
Ifi47, Nudt18, Smco4, Gbp6, Gm14308, Svbp, Tap1, Nphp1, Slpi, Reg3g, Chi3l1, Cldn1, Tmed3, Mcm6, Miso1, Krcc1, Tnfsf12, Ntpcr, Mkrn2os, Ucp2, Ly6d, Cxcl11, Saa2, C1qb, Myh14,
Slc7a8, Nckap1l, H4c11, Nenf, Adrb3, Ppt1, Tert, Fgl1, Gm13394, Fam25a, BC025920, Tbx3, Ikbke, Gp6, Hmgn2, Clec7a, Sirpa, Lgals3, Mvp, Pls1, Fam241b, H4c8, Ifi27l2b, Amdhd2, Chtf18,
Cd44, Haus8, Tafa2, Mcm5, Il18bp, Cyth4, Serpinb9, Dus2, Sytl4, Ube2l6, Niban2, Gm19426, Ssbp4, Igsf11, Ptk6, Mcrip1, Dynll1, Tbc1d31, Unc119, Stap1, Klhdc7a, Pparg, Idua, Nmnat3, Tap2,
Fam131c, Tm4sf20, Spon2, Ttc39a, Arsg, Pld4, Cybb, Apcs, Plbd1, Cd5l, Maged2, Mug3-ps, Mlkl, Alg12, Treh, Cx3cr1, Sectm1a, Apol7e, Ces2h, Scamp5, Ccdc17, Samd9l, Tyrobp, Tnfaip2, Lyz2,
Trim30d, Pgap6, Osbpl3, Gas6, Tlr12, Cdcp1, Dlx4, BC048546, Znf41-ps, Tmem86a, Mettl27, Evi2a, Arrdc3, Tapbp, Tlr2, D930048N14Rik, Fuca2, Wfdc2, Slc36a1, Rnf43, Lcn2, Slc39a13, Nxpe2, Nr1d1, Jak3,
Zbtb9, Pomk, Pfkfb4, Elane, Saa1, Slc23a1, Cenpe, Dnph1, Amn, Dpp7, Pcyox1l, Rbm43, Tjp3, Sirpb1a, Ly6e, Ubd, Cldn3, Fbxo6, Gipc2, Fam114a1, Anxa2, Rps6-ps3, Rap1gap, Tmem98, Slc13a3,
Rps15a-ps7, Tmem237, Serpina7, Tle3, Apoc2, Acot6, Lgals3bp, Orm1, Prkca, Fgr, Pgap2, Hsf2bp, Mmd2, Uap1l1, Pld3, Shfl, Pycr1, Galnt10, Dbndd2, Pter, Plgrkt, Lyplal1, Fcgr1, Serinc2, Rab36,
BC052040, Ccr2, Orm3, Apoa4, Slc44a3, Tha1, Anxa9, Slc35f2, Tmem176a, Cd36, AI413582, Gramd1c, Orm2, Gsdmd, Dcaf4, Pigp, Blnk, Tmem176b, Septin11, Slc16a6, Exoc3l4, Hlcs, Gm10157, Syne1, S100a9

Down-regulated or lower (250):
1700025G04Rik 4930523C07Rik Aass Acmsd Acot1 Adam23 Adamtsl2 Adarb1 Adcy4 Adgrf1 Adgrf5 Adgrg6 Afap1l1 Agfg2 Ago3 Ahctf1 Ahcyl Aqp1 Arap3 Arhgef37 Arid5a Arrb1 Asl Aspa Ass1
Tat Atp11b Atp2b4 Avl9 Bag4 BC005561 Bmp5 Bmp6 C1qtnf1 Camk4 Cavin2 Ccn2 Cdc40 Cdh13 Cdk18 Cemip2 Chst15 Ciart Cib3 Clec1a Cntfr Cntrl Col13a1 Col14a1 Colec10
Colec11 Coq10b Cps1 Crcp Crebrf Crybg3 Csrnp1 Cyp2b10 Cyp2c29 Cyp2c40 Cyp2c55 Cyp2c70 Cyp2j9 Cyp3a16 Cyp3a25 Cyp3a59 Cyyr1 Dusp1 Ecm1 Ednrb Ehd3 Eif4ebp3 Elovl6 Eng Epop
Erg Etnppl Ets1 Exoc3l2 Fam107a Fam174b Farp2 Fbxo31 Flt1 Fosl2 G6pc1 Gadd45g Galnt15 Gapdhrt Gata2 Gin1 Gja4 Gls2 Gm10108 Gm14387 Gm14421 Gm29668 Gm5859 Gm8172 Gnmt
Got1 Gpat4 Gpd1l Gpihbp1 Grem2 Gsn Gsta2 Gulp1 Gys2 Hamp2 Hdc Hecw2 Hmcn1 Hspa2 Hspg2 Icmt Igfbp2 Igfbp3 Igfbp7 Il6ra Ipmk Itch Itgb3 Jam2 Kcnb1
Kcnq1 Kit Kitl Krt23 Lama4 Lcor Lipg Lmo4 Lonrf1 Lonrf3 Lpin1 Lrrc15 Lrrfip2 Ltbp4 Mafb Mapre2 Mob1b Mtrnr2l7 Mup2 Myom1 N4bp2 N4bp2l1 Nampt Nfe2l3 Nfil3
Nherf2 Nos3 Npr1 Nup62cl P2ry1 Paics Pank3 Pccb Pcdhgc3 Pdp2 Pear1 Pfkfb3 Pgm2l1 Pi4k2b Plin5 Plk3 Plpp1 Plxnc1 Pnpla2 Podxl Polr2b Postn Ppip5k2 Ppp1r15a Ppp1r3g
Psmd9 Ptprb Tns1 Rasgef1b Reln Rhobtb1 Rnf145 Rprd1a Rps27a-ps2 Rrm2 Sds Scd1 Serpina1d Serpine2 Sftpa1 Shank3 Shb Shld1 Shld2 Slain2 Slc12a2 Slc13a2 Slc16a10 Slc25a32 Slc25a51
Slc35g1 Slc38a2 Slc39a10 Slc43a3 Slc4a7 Slco1a1 Slco1a4 Slco3a1 Smad9 Sox12 Spry1 Ssh2 Stk35 Sult1d1 Syde2 Syt7 Tacc1 Tbc1d8 Tchh Tdo2 Tfdp2 Tgfbr3 Thbd Tie1 Timp3
Tinagl1 Tle4 Tmem204 Tmx4 Tnxb Tro Ttc7b Ttll8 Txnip Ugt1a5 Ugt1a9 Ugt2b37 Ugt2b38 Upp2 Vipr1 Vps13a Wee1 Wfdc1 Wnk4 Yod1 Zbed6 Zfp36l2 Zfp385b Zfp871 Zpr1

Study: GSE94842
